Set: GSE164483 2 V 3 VENETOCLAX MOUSE
Species: Mus musculus
Database: Enrichr library RummaGEO DrugPerturbations 2025
Study: GSE164483
Set type: genes differentially expressed after treatment with a drug or compound
Resource: https://rummageo.com/

Up-regulated or higher (7):
Cdk6, Cish, Gpr65, Gzmb, Lcp2, Slc30a4, Ubash3a

Down-regulated or lower (6):
Ets1, Pklr, Pou2f2, Ptger3, Stk17b, Vwc2l
